Gene list: CRCGN012_HEPG2_24H:M05
Species: Homo sapiens
Database: Harmonizome dataset Carcinogenome Chemical Perturbation Carcinogenicity Signatures
Description: vinyl acetate 2.58 um perturbation at 24 h in HEPG2 (Carcinogenome)
Set type: small molecule perturbation
Association: gene-small molecule perturbation associations by differential expression of gene following small molecule perturbation
Measurement: gene expression by L1000 assay

Increased expression (22):
- INPP4B (inositol polyphosphate-4-phosphatase type II B)
- CSK (C-terminal Src kinase)
- CCNF (cyclin F)
- MLLT11 (MLLT11 transcription factor 7 cofactor)
- LCN2 (lipocalin 2)
- NUDT9 (nudix hydrolase 9)
- CCNA1 (cyclin A1)
- ATP11B (ATPase phospholipid transporting 11B (putative))
- SNAP25 (synaptosome associated protein 25)
- ABCC5 (ATP binding cassette subfamily C member 5)
- HERC6 (HECT and RLD domain containing E3 ubiquitin protein ligase family member 6)
- ADRB2 (adrenoceptor beta 2)
- PAF1 (PAF1 component of Paf1/RNA polymerase II complex)
- MINDY1 (MINDY lysine 48 deubiquitinase 1)
- P4HTM (prolyl 4-hydroxylase, transmembrane)
- EPN2 (epsin 2)
- MOK (MOK protein kinase)
- CASP2 (caspase 2)
- CEBPZ (CCAAT enhancer binding protein zeta)
- HEBP1 (heme binding protein 1)
- LPAR2 (lysophosphatidic acid receptor 2)
- EPHA3 (EPH receptor A3)

Decreased expression (16):
HSD17B11, ADI1, FBXL12, VAT1, DHRS7, CAB39, DNAJB6, PKIG, ST6GALNAC2, ARID5B, HERPUD1, OXA1L, GDF15, PECR, YME1L1, CCNB1
